Gene set: phenelzine-2357
Species: Homo sapiens
Database: Harmonizome dataset CMAP Signatures of Differentially Expressed Genes for Small Molecules
Set type: small molecule perturbation
Association: gene-small molecule associations by differential expression of gene following small molecule perturbation
Measurement: gene expression by microarray

Increased expression (99):
- FRMPD1 (FERM and PDZ domain containing 1)
- RUNX1 (RUNX family transcription factor 1)
- ATP2A3 (ATPase sarcoplasmic/endoplasmic reticulum Ca2+ transporting 3)
- RMND5A (required for meiotic nuclear division 5 homolog A)
- KCTD13 (potassium channel tetramerization domain containing 13)
- SLC17A2 (solute carrier family 17 member 2)
- PTGDS (prostaglandin D2 synthase)
- HCFC1R1 (host cell factor C1 regulator 1)
- CLTA (clathrin light chain A)
- HRH1 (histamine receptor H1)
- BLTP3B (bridge-like lipid transfer protein family member 3B)
- SRD5A1 (steroid 5 alpha-reductase 1)
- TBX10 (T-box transcription factor 10)
- GFER (growth factor, augmenter of liver regeneration)
- MYL4 (myosin light chain 4)
- RIN3 (Ras and Rab interactor 3)
- EDN3 (endothelin 3)
- CRTC1 (CREB regulated transcription coactivator 1)
- AFF2 (ALF transcription elongation factor 2)
- COL8A1 (collagen type VIII alpha 1 chain)
- MYCN (MYCN proto-oncogene, bHLH transcription factor)
- FGF23 (fibroblast growth factor 23)
- RGS4 (regulator of G protein signaling 4)
- ABCB6 (ATP binding cassette subfamily B member 6 (LAN blood group))
- GLS (glutaminase)
- CPED1 (cadherin like and PC-esterase domain containing 1)
- IGSF1 (immunoglobulin superfamily member 1)
- MINDY1 (MINDY lysine 48 deubiquitinase 1)
- ZBTB43 (zinc finger and BTB domain containing 43)
- SEC14L1 (SEC14 like lipid binding 1)
- CDH1 (cadherin 1)
- NFIB (nuclear factor I B)
- SSTR4 (somatostatin receptor 4)
- AP3S2 (adaptor related protein complex 3 subunit sigma 2)
- TJAP1 (tight junction associated protein 1)
- SH2B1 (SH2B adaptor protein 1)
- TPMT (thiopurine S-methyltransferase)
- KRT8P12 (keratin 8 pseudogene 12)
- SLC16A6 (solute carrier family 16 member 6)
- CBLIF (cobalamin binding intrinsic factor)
- LLGL1 (LLGL scribble cell polarity complex component 1)
- OR7E47P (olfactory receptor family 7 subfamily E member 47 pseudogene)
- BIRC7 (baculoviral IAP repeat containing 7)
- FGF6 (fibroblast growth factor 6)
- EXT1 (exostosin glycosyltransferase 1)
- ZC4H2 (zinc finger C4H2-type containing)
- NEB (nebulin)
- DCN (decorin)
- DRP2 (dystrophin related protein 2)
- DMRT1 (doublesex and mab-3 related transcription factor 1)
- RHAG (Rh associated glycoprotein)
- SLC38A12 (solute carrier family 38 member 12)
- TRIM23 (tripartite motif containing 23)
- OR1G1 (olfactory receptor family 1 subfamily G member 1)
- MCTP2 (multiple C2 and transmembrane domain containing 2)
- KIF25 (kinesin family member 25)
- PCK1 (phosphoenolpyruvate carboxykinase 1)
- KCNG1 (potassium voltage-gated channel modifier subfamily G member 1)
- PHF24 (PHD finger protein 24)
- INSL5 (insulin like 5)
- APOE (apolipoprotein E)
- ESR1 (estrogen receptor 1)
- EFNB3 (ephrin B3)
- CR2 (complement C3d receptor 2)
- VCAN (versican)
- PIK3R5 (phosphoinositide-3-kinase regulatory subunit 5)
- SPTBN1 (spectrin beta, non-erythrocytic 1)
- ATP9A (ATPase phospholipid transporting 9A)
- COL15A1 (collagen type XV alpha 1 chain)
- LIN7B (lin-7 cell polarity scaffold B)
- ARMCX4 (armadillo repeat containing X-linked 4)
- A4GALT (alpha 1,4-galactosyltransferase (P1PK blood group))
- CSF2RA (colony stimulating factor 2 receptor subunit alpha)
- SHROOM2 (shroom family member 2)
- ARHGEF11 (Rho guanine nucleotide exchange factor 11)
- CYP2A6 (cytochrome P450 family 2 subfamily A member 6)
- MLLT10 (MLLT10 histone lysine methyltransferase DOT1L cofactor)
- SLCO2A1 (solute carrier organic anion transporter family member 2A1)
- STOML1 (stomatin like 1)
- SPRR1A (small proline rich protein 1A)
- TSC22D2 (TSC22 domain family member 2)
- BIN1 (bridging integrator 1)
- RNF19B (ring finger protein 19B)
- CBX8 (chromobox 8)
- FAM184A (family with sequence similarity 184 member A)
- AP2A2 (adaptor related protein complex 2 subunit alpha 2)
- LPP (LIM domain containing preferred translocation partner in lipoma)
- CHPF (chondroitin polymerizing factor)
- FBXO41 (F-box protein 41)
- TMPRSS15 (transmembrane serine protease 15)
- RPLP2 (ribosomal protein lateral stalk subunit P2)
- ZBTB33 (zinc finger and BTB domain containing 33)
- PDE12 (phosphodiesterase 12)
- UBA6 (ubiquitin like modifier activating enzyme 6)
- NRG2 (neuregulin 2)
- HSD17B6 (hydroxysteroid 17-beta dehydrogenase 6)
- PTAFR (platelet activating factor receptor)
- CAV2 (caveolin 2)
- MRPS12 (mitochondrial ribosomal protein S12)

Decreased expression (96):
ABHD17B, ACAD10, ACP3, ACTR3B, ADGRE2, AEN, AGO4, AP1G2, ASPSCR1, ATP8B2, B4GALT2, BCL2L2, BPI, BPNT2, C10orf88, C2CD2, C3, CAPN5, CCDC15, CDK5RAP2, CDK6, CHMP1A, CIC, CINP, CWF19L1,
DCP1A, DDN, DOLPP1, FBXO46, FHL3, FILIP1L, FKBPL, GIPC1, GMEB1, GMPPA, GNA13, GOLGA3, GPR22, GPR65, H2AC14, IFT46, IFT81, ITGB7, ITPKB, ITPRID2, JADE3, KIF18A, MINDY3, MTMR11, NDUFAF7,
NPDC1, NPL, NR1H2, NRGN, P2RX1, PAFAH1B2, PCYOX1, PDGFC, PDPR, PDZD8, PIGN, POLM, PTCD2, RAB11FIP1, RAB3A, RAC3, RFPL1S, RHOC, RINT1, RNF126P1, SESN1, SLC2A9, SNX15, SOAT1, SPIDR,
SREBF1, SSBP3, STIMATE, SULT1A2, TBXAS1, TGM5, TINF2, TMEM158, TMEM254, TRAPPC13, TRNAU1AP, TRPC4AP, TSC22D1, TTPAL, TUBA3C, WDR19, YPEL5, ZBED8, ZNF580, ZNHIT2, ZSCAN9
